Organism: Mus musculus (genes given as human orthologs)
Source: ChEA3 benchmark signatures
Content: genes that go down after a single transcription factor is knocked out, knocked down or overexpressed (GEO study)

Genes (211):
ACTA2, ACTC1, ADAMTS17, ADAMTS3, AMOT, ANGPTL1, APCDD1, APOC4, ASB18, ASPN, BCL11B, BCL6, BEND5, BEND6, CABP1, CACNA1H, CAMK1G, CAMK4, CAMKV, CAP2, CBLB, CCDC54, CCK, CCL3, CDC42EP3,
CDH13, CDH8, CDK6, CEACAM1, CEMIP, CHL1, CLEC5A, CLMP, CNNM1, CNTN2, CWC22, CXCL12, CXCL14, CYRIA, DISP3, DLX1, DLX2, DLX5, DMRTA1, DPY19L1, DRD5, DSC3, DUSP14, EMX1, ENC1,
EOMES, EPHA3, EPHA7, ERBB4, ETV1, FAT3, FBXL8, FGF18, FHOD3, FREM2, FRRS1L, FUT4, GAD2, GALNT17, GAS7, GNAL, GPR171, GPR176, GRIA3, GRIK3, GRIN2B, H2AC4, HAMP, HHIP, HMGA2,
HOXD8, HPCA, HS3ST1, HS6ST2, IBSP, ICOS, IFNGR2, IGSF10, ITGB3BP, ITPRID1, KCNA1, KCNC2, KCNG1, KCNH5, KCNN2, KCNQ3, KIF26B, KIT, KRT1, KRT10, KRT14, KRT5, KRTDAP, LDB2, LPL,
LRATD1, LRRC7, LRRN3, LRRTM3, LRRTM4, LYPD6, MAP2K6, MC4R, MEF2C, MGAT5B, MGLL, MIR137, MIR34A, MIR708, MMP16, MMP17, MN1, MPPED1, MSL3B, NAV2, NDRG1, NDST3, NEB, NECAB3, NFE2L3,
NMS, NOS1, NSG2, NTM, NXPH1, OSBPL6, PANX3, PBX3, PCDH20, PCDH9, PCDHB10, PCDHB12, PCDHB3, PCDHB5, PCDHB7, PCDHB9, PDE4B, PENK, PERP, PLEKHF2, PLK2, PLXNA4, POU3F2, PPIF, PPIL6,
PPP2R1B, PPP2R2B, PREX1, PROZ, PTPN4, PTPRD, RAB33A, RAB3C, RAPGEFL1, RBFOX1, RBM24, RGS6, ROBO2, RPN2, RPP25, RSPO3, SATB2, SCG2, SERPINA11, SERPINB5, SESN1, SH3BGRL2, SHB, SIK2, SLC14A1,
SLC15A2, SLC17A7, SLC30A10, SLC44A5, SMARCD3, SNTN, SORBS2, SORL1, SOX5, SP140, SP6, SST, SSTR2, STXBP2, SYT1, SYT6, TBR1, TENM4, THAP8, THEM5, TMEM108, TMEM177, TMEM207, TMEM50B, TMTC1,
TOX, TRIM9, TRIML2, TRPC3, TTC28, TTC7A, TWIST1, UNC5D, VPREB1, WNT7B, XIST

Experiment: EOMES KO MOUSE GSE43387 CREEDSID GENE 2147 DOWN
